# IRF7

Organism: Homo sapiens
Source: ChEA3 benchmark signatures
Content: genes that change after knockdown of a transcription factor in a lymphoblastoid line

Genes (600):
CCL17, TMED5, CATSPER2, ZNF700, ATP8B4, MIB1, ATP1A1, HSPA8, MRPL49, PTPRK, TRABD, PTAFR, ENPP2, EXOC4, MGAT1, MIR335, PGPEP1, SETD2, CORO1C, MBOAT1, S100A11, CCT4, RAB29, AP1S1, RMI2,
KCTD5, HES4, PKN1, SNORA49, PAN3, OCIAD2, NUP50, CEP135, LRPAP1, CNOT1, CXCR4, HCST, FAM167A, SLC25A17, TNFSF13B, EPSTI1, CD1D, RAB11FIP3, NOTCH1, MFHAS1, SLC25A44, FAF2, TRAPPC1, NCALD, TRIP10,
ADH5, RNF214, TMEM100, ISG15, DIPK2A, CCDC14, BCL2, MYO6, EML3, MED9, BCL10, AP3M2, UBE3A, HOGA1, TNIP3, NOB1, SNHG1, GAPVD1, SLC35C1, MAP1B, TBC1D24, KCNH6, GPHN, ZNF611, NICOL1,
PES1, CYC1, MX2, AIRIM, PAK6, CA13, PPP1CB, FAM120C, LRBA, DRAP1, CLCN7, MOCS1, C5AR1, EMILIN2, ASB16, ULK1, KCNJ16, RABL3, C12orf75, N4BP2, XIST, CDK5RAP1, MFSD6, LMOD3, TPGS2,
CBX6, TOX2, TMEM223, ARSB, TMEM50A, PLEKHM2, HERC6, TPP1, TPD52L2, CDCA3, RBM33, MMS19, RAF1, FEM1B, BTK, LY6E, FKBP1A, BLK, ZXDB, CCNB1IP1, ASTN2, FAM117B, CLEC2D, CRCP, CHMP1B,
DDX60, CCDC51, APLP2, LYSMD1, CAPN1, ZNF77, NUDT14, KATNBL1, MKKS, RASA1, TST, TGIF1, ZNF395, B3GNT2, AIF1, RPS3A, LRTOMT, TRIM21, SMCR5, ZNF260, EBI3, S1PR1, GTF2H3, GTPBP4, IL4I1,
SERPINA1, ZNF552, CNR1, ARL1, FASTKD2, KAZALD1, CHAF1A, PIH1D1, RNF220, THADA, NOL6, IL4R, IFI27, OS9, RAD51C, ISOC2, ZNF841, CAMSAP1, PFKM, MXI1, BCL3, MIR106A, KCNAB2, ACSS2, RBSN,
FCGRT, PPRC1, ADPRS, ATP6V0A1, UBR4, PRMT3, WRN, NCOA2, FANCD2, HEXIM2, SRSF6, ZFPL1, TBC1D4, FFAR2, RAB2A, PTPN7, NLRP3, TRIM44, NR2F6, SECISBP2L, SLC38A1, ESYT1, DMC1, XCL1, PTMS,
VPS51, TOP2B, RNF14, CYBRD1, TECPR1, AACS, RAB11A, DEK, AP1G1, EGLN3, MAPKAPK5-AS1, MKNK2, TXNL4A, TRPC4AP, FSCN1, CARD6, MAP4K1, GOLGB1, GRPEL1, EFCAB11, OTUD4, EPB41L4A, MAP10, IFI35, HAUS2,
PRPF19, GNG5, ZSCAN26, CLCN6, TNFRSF19, PXT1, HNF1B, MYRF, PLAC8, ZNF524, IL27RA, TAF2, LOC100506548, PDK1, GCN1, OR7G2, VIPAS39, MAP7D1, BTBD7, CBY3, SDAD1, STX17, DDX19B, HELLS, ZKSCAN5,
RELCH, BZW2, KMT2B, AXIN1, ANAPC11, LRRC56, FEZ2, PDLIM5, TMEM126B, FADS1, MIDN, MAPDA, ITM2A, PLBD1, AFF1, EEF2, IFITM3, RDH11, MTHFR, TUT1, DPYS, ELOVL1, FAM133B, CDKAL1, ZNF671,
NUDT22, PIP4P1, EID3, ADIRF, SENP2, SLC9A7, HNF4G, ZFYVE26, CALCOCO1, ARAP1, MSRB1, HERPUD1, LCLAT1, MAN1B1, GFOD1, DDIT3, CBX3, ALOX5AP, NDUFA1, PIGR, DEDD2, ALOX5, MRTO4, ZNF266, SRRT,
CNOT3, SLC22A1, ZNF184, CERS6, PTP4A1, HBEGF, BCCIP, PFKFB3, BAZ2B, TSLIG1, PLA2G2D, TMEM79, TCL1A, IL2RB, PPP3CC, ESRRA, GMPPA, SNRK, RPS21, EDC3, IL17RD, HACD1, GZMH, SCRN1, ZNF805,
POU5F1B, UBL4A, DHDDS, CCR6, UNC50, NONO, PDCD7, IREB2, PAQR8, PLSCR1, RGS2, GPR18, ATP6V1E2, RPSAP9, U2AF1L4, PRKCE, LRRC47, TRMT2A, LAP3, IFI6, L3HYPDH, BEND4, POLR1C, ADCK2, ATP1B1,
IMPA1, FKBP5, SPATS2, FCSK, FERMT3, GNG2, RSBN1L, TNFRSF10B, NCOA6, SHMT2, SPARC, HMSD, ALG6, IFI44L, SH3GLB1, SAV1, TNFRSF11B, XKR8, ZBTB32, ENPP4, VPREB3, GSTP1, NOP2, SSTR2, SLC25A29,
CLEC16A, TSR3, PSME3, SH3BP1, SLTM, FAM177A1, GNG8, GBP4, NRP1, PDE4A, GRM8, PORCN, DACT1, TMOD1, ADAM15, IFITM2, LRRC28, NCKAP1, SPECC1L, DOK3, DMXL2, PRKAB1, CLIC6, PTPN22, MCTP2,
PPP1R12C, RPS6KB2, FBXL20, NEUROG2, CEL, RRAS2, SLC10A7, ADORA2B, GNAI2, JMJD8, UHMK1, CXCL9, MBD4, PDE4C, AP4E1, SLC8B1, NMT1, RNPEPL1, INPP5E, ZNF215, PPARG, ZNF529, FNBP4, NEDD1, MAF1,
BAX, PHIP, PAPSS1, PSMB2, TCF25, RRM2B, LYLDT1, RTL8C, FCRLA, PCBP2, CEP170, MCM8, SVBP, ARL2, PDXDC1, DANCR, JAZF1, PA2G4, LACTB, CHD7, HEXIM1, DUSP5, DUSP10, FNBP1, MRPL45,
TUBB2B, GSDMB, DPH2, RAPGEF2, ACTN1, ARMC8, C6orf52, ZNF280B, MGME1, LTB, HK2, AGGF1, CDH2, DNAJB6, STK38L, KLK4, KIAA0319L, RPL34, HSD17B7, INPPL1, OSR2, YARS1, KLHL18, ACCS, MTA2,
VEGFB, PILRA, CYB5D1, ZMAT5, TXN2, ACADVL, ZNF526, PCNT, ZSCAN5A, PDCD6, DLK2, RHOU, ZNF804A, ATP6AP1, EPDR1, ATXN1L, B9D2, TIPE3, SETD1A, CDC16, BCO1, EGLN1, XTBD1, RCHY1, THRAP3,
KCNV1, MICA, CASP2, NIBAN2, DUSP6, WDCP, TJP2, LRRC26, SLC30A7, PARP11, SELL, GORASP2, RPL10, CEP164, CAMP, ARV1, DNAJC7, CMSS1, KIF3B, RAB18, RP2, IDO2, COQ8A, FSTL3, RPL17,
ZNF607, PNN, MICALL1, TCFL5, NANOS3, CDK5RAP2, DERL1, DNAJB9, NPL, SUMF1, ANKRD33, CDC42EP5, RBM15B, SEC24C, NDUFS2, INPP5B, ABCD3, FCRL4, UNC119B, TMEM106B, DTWD2, PAOX, LRRK2, RUBCN, IRF7,
LPAR1, CA4, MAPK8IP3, ATP2A3, XBP1, TATDN3, MAP3K1, SERPINB9, TNFRSF4, SLC2A6, ZFP1, MYC, COX6C, GOLGA6L6, SPATS2L, POLR1E, LYSMD4, KCTD18, JAK2, AGBL5, GAPT, ATG14, SNX30, GFOD3P, PARD6G,
SPRED1, CETN3, RXRA, RGS16, SLC7A1, RAB21, MED30, ATN1, WFDC2, MDC1, SLC35E3, PLEKHA7, PUS7, ITGAM, MRPL37, VPS37C, PYM1, OPN3, NIN, PHGDH, IFRD1, CDS2, CDAN1, EFCAB14, RNASE6
